Organism: Homo sapiens
Source: Enrichr library LINCS L1000 Chem Pert
Set type: genes differentially expressed after treatment with a drug or compound
Resource: https://clue.io/

Up-regulated or higher (56):
- BCL2L14 (BCL2 like 14)
- POLG2 (DNA polymerase gamma 2, accessory subunit)
- P4HA2 (prolyl 4-hydroxylase subunit alpha 2)
- ARHGAP35 (Rho GTPase activating protein 35)
- UBE2C (ubiquitin conjugating enzyme E2 C)
- IGHM (immunoglobulin heavy constant mu)
- CCND1 (cyclin D1)
- CCL25 (C-C motif chemokine ligand 25)
- DGCR11 (DiGeorge syndrome critical region gene 11)
- NOTCH1 (notch receptor 1)
- HSP90B1 (heat shock protein 90 beta family member 1)
- CRTC3 (CREB regulated transcription coactivator 3)
- ADH5 (alcohol dehydrogenase 5 (class III), chi polypeptide)
- PLXDC1 (plexin domain containing 1)
- IFNA2 (interferon alpha 2)
- FBXL12 (F-box and leucine rich repeat protein 12)
- HSD17B11 (hydroxysteroid 17-beta dehydrogenase 11)
- ASRGL1 (asparaginase and isoaspartyl peptidase 1)
- ERLIN1 (ER lipid raft associated 1)
- GPR22 (G protein-coupled receptor 22)
- CCND2 (cyclin D2)
- DNAH9 (dynein axonemal heavy chain 9)
- COPZ2 (coat protein complex I subunit zeta 2)
- RFX1 (regulatory factor X1)
- PLXNA1 (plexin A1)
- CTF1 (cardiotrophin 1)
- MNAT1 (MNAT1 component of CDK activating kinase)
- HNF4G (hepatocyte nuclear factor 4 gamma)
- ZNF586 (zinc finger protein 586)
- CCR9 (C-C motif chemokine receptor 9)
- PTK2B (protein tyrosine kinase 2 beta)
- HOMER2 (homer scaffold protein 2)
- UBQLN2 (ubiquilin 2)
- RAD50 (RAD50 double strand break repair protein)
- AKAP9 (A-kinase anchoring protein 9)
- GAPDH (glyceraldehyde-3-phosphate dehydrogenase)
- ODR4 (odr-4 GPCR localization factor homolog)
- IVNS1ABP (influenza virus NS1A binding protein)
- OGFRL1 (opioid growth factor receptor like 1)
- FOXC2 (forkhead box C2)
- CNTN1 (contactin 1)
- EPOR (erythropoietin receptor)
- AKAP8L (A-kinase anchoring protein 8 like)
- ASCC1 (activating signal cointegrator 1 complex subunit 1)
- ZXDB (zinc finger X-linked duplicated B)
- CCKBR (cholecystokinin B receptor)
- APOE (apolipoprotein E)
- PHGDH (phosphoglycerate dehydrogenase)
- PAGR1 (PAXIP1 associated glutamate rich protein 1)
- SMNDC1 (survival motor neuron domain containing 1)
- PHKB (phosphorylase kinase regulatory subunit beta)
- DICER1 (dicer 1, ribonuclease III)
- CLDN7 (claudin 7)
- AP2S1 (adaptor related protein complex 2 subunit sigma 1)
- CACNG5 (calcium voltage-gated channel auxiliary subunit gamma 5)
- C6orf62 (chromosome 6 open reading frame 62)

Down-regulated or lower (16):
ASCL1, ASMTL, C2CD2, CHEK2, CMA1, COPB2, COPS7B, DNAH3, EBP, GCAT, HLA-DMA, IKBKB, LINC01565, SYNRG, TANC2, ZNF862

Gene set: CPC012 A375 6H-BRD-K94991378-10.0
